Experiment: NCOA2 KO MOUSE GSE41558 CREEDSID GENE 46 UP
Species: Mus musculus (genes given as human orthologs)
Database: ChEA3 benchmark signatures
Content: genes that go up after a single transcription factor is knocked out, knocked down or overexpressed (GEO study)

Genes (212):
GSTA4, NDUFA3, IVNS1ABP, CHCHD10, OGN, PICALM, NDUFV1, LONP1, MYH6, BSG, UQCRH, ATP5F1B, CS, ADAMTS1, MDH2, SNX3, COQ9, BCKDHB, MAOB, TPM1, ALDOA, IDH3G, SLC25A5, ASB2, UBC,
UQCRC1, ETFB, SAR1B, ATP5F1C, PINK1, ASB11, GPX4, ACO2, NDUFA8, CYC1, BTG2, LCLAT1, DSTN, ATP5F1D, NDUFB9, B2M, NDUFA6, GAPDH, ETFA, SUCLG2, XIRP1, PDHA1, CSDE1, TECR, COX6B1,
ATF3, FTH1, CYCS, FABP3, NDRG2, TNNC1, TGM2, NDUFA13, GLRX5, PPTC7, HADH, DNAJC15, HSPD1, UQCRB, BDH1, MDH1, HADHB, MT1A, OAZ1, COX6A2, SNURF, MGST1, ZNF106, KPNA2, OXCT1,
ISCU, HOPX, ME1, ALDH6A1, MYL1, DES, UBA52, COX6A1, C1QBP, UQCRC2, MPC1, FHOD3, ACTA2, ECHS1, COX7A2, GOT1, CDC34, MMADHC, CHCHD2, MID1IP1, ABRA, TKT, ANO10, IDH3A, NDUFA5,
NDUFB11, SLC2A4, RASL11B, IDH2, LGALS1, SORD, UQCRFS1, GSTK1, MPC2, TUBA8, TNNI3, HSPB1, TSPAN3, EPHX2, COQ7, MYOM1, ACADL, NDUFA12, NDUFS7, DLAT, MB, ATP5MC3, CYB5A, PDHB, VDAC3,
MYZAP, GSTM1, PRXL2B, COX5A, SERPINE1, VDAC1, PKM, HIBADH, MYOZ2, SUCLG1, TUBA4A, COX6C, PLIN5, H1-2, PLN, HSPA8, BNIP3, FHL1, MSANTD4, MYL3, FASN, TMEM70, COX5B, ACAA2, EGLN3,
NDUFS2, ATP5PB, LMOD2, PRDX1, PPP1R3C, OTUD1, EGLN1, NAMPT, LDHB, NDUFS3, HADHA, THBS1, MYL2, COX8BP, SLC25A3, NDUFA9, SARAF, PSAP, NDUFB5, ACADVL, NDUFB7, NNT, DNAJB4, NDUFB10, HSPB7,
MT2A, GSTM2, CRYAB, ECI1, NPPB, DECR1, ACYP2, NDUFS1, COXFA4, NDUFV3, KGD4, SLC25A4, BCAT2, ATP5F1A, COX4I1, SLC25A11, ECH1, ACADM, CCN2, ARL3, FHL2, CKMT2, SDHB, CD36, UQCR10,
ETFDH, PTGDS, SLMAP, TIMM23, AMD1, CKM, IL15, TNNT2, TCAP, NDUFV2, SLC25A20, TPI1
